TAFAZZIN
Homo sapiens, Harmonizome dataset CM4AI KOLF21J CRISPRi Gene Perturbation Atlas

Set type: gene perturbation
Association: gene-gene perturbation associations by differential expression of gene A following perturbation of gene B
Measurement: gene expression by RNA-seq

Increased expression (203):
ZNF98, SERPINA10, KLRK1, MUC6, CD160, PCDHB8, AADACL4, LRRC56, PDE7B, SCN2B, PI16, OR52H1, MS4A6E, GJA5, SIX2, CCDC116, CLEC12A, CARD16, CHRND, VWA5B2, CD300A, SIGLEC9, MUSK, TBC1D3L, LRRC10B,
C8orf74, TMEM89, TCP11, LGI3, CRYGB, SLC22A7, HPGD, GNAT3, BSX, TNFSF10, TNFSF13, ADAD2, REN, GFI1, TRPV5, ADAMTSL2, GSG1, TDO2, CPNE6, CIMIP2B, GASK1B, HAO2, ZNF726, YIPF7, SOHLH1,
ZG16, MLN, PDC, DNAI7, GK3, DNAAF8, H2BK1, C20orf204, SMIM31, TRIM75, GLYATL1B, MAJIN, NFILZ, PCARE, CEACAM8, FAM47A, TMPRSS3, DNASE2B, ZSWIM2, OR7C1, EDAR, SPMAP2L, TEX101, CCDC13, KLHL33,
IL5, ADGRG1, MIA, WDR64, MYEOV, GC, FRMD4B, GDF9, LRRC73, ARMS2, FAM186A, ACTL8, ALDH8A1, NXNL1, TBPL2, ERMN, WFDC8, HAVCR1, SERPIND1, PRSS57, CLEC4D, IL36R, PRSS33, KIR3DL2, ABCA10,
MOG, GSTA2, SMIM22, WFDC6, OR6C74, OXGR1, CT55, CTSS, CLDN34, MYF5, EHF, A3GALT2, PCDHGB7, SLC38A1, PCDHGB4, KCNS1, FBXO39, KAZALD1, TTC9B, P2RY13, CA5A, IL17B, MAB21L1, PPIE, NLRP9,
ASCL2, CACNG3, SLC17A6, HOXA10, FXYD2, CFB, PHOX2A, SPDEF, GPR17, IL33, CCNA1, NPY2R, CHI3L2, BIN2, P2RX1, FOXP3, RELN, FOXO6, SLC17A8, ZPLD1, PPP1R3G, PPP1R3A, ANKRD2, RPL12, LYST,
GNG2, PDHA1, PRODH, NLRP2, SDS, MFSD6L, DNAJC5G, PFN4, SVBP, MTRR, GABRA3, C1orf198, NRBP2, ZNF398, RPRD1A, PRR3, ARSA, ADRA1A, CCDC6, CMC2, AGAP3, SV2A, ATP8B4, RASSF10, ADGRB3,
GJA3, PCP4L1, SMIM17, CMAS, HDAC4, KHDRBS2, SRPRB, GMPS, ERICH2, GDF11, PPM1G, FBLL1, SUMF1, SLC44A5, PEX5L, ACSM3, DRC3, SNX4, GBX2, CNN2, HNRNPA1L2, MYO7A, MALRD1, ATG4C, DNAJB12,
NAGPA, TCERG1, PPP6R3

Decreased expression (92):
- SPTLC3 (serine palmitoyltransferase long chain base subunit 3)
- MUS81 (MUS81 structure-specific endonuclease subunit)
- GHR (growth hormone receptor)
- JAKMIP3 (Janus kinase and microtubule interacting protein 3)
- PLA2G15 (phospholipase A2 group XV)
- FPR3 (formyl peptide receptor 3)
- CXCL3 (C-X-C motif chemokine ligand 3)
- DPAGT1 (dolichyl-phosphate N-acetylglucosaminephosphotransferase 1)
- PI4K2B (phosphatidylinositol 4-kinase type 2 beta)
- CFAP126 (cilia and flagella associated protein 126)
- TNS4 (tensin 4)
- KCNMB1 (potassium calcium-activated channel subfamily M regulatory beta subunit 1)
- HCN3 (hyperpolarization activated cyclic nucleotide gated potassium channel 3)
- TMEM236 (transmembrane protein 236)
- ASB14 (ankyrin repeat and SOCS box containing 14)
- MIXL1 (Mix paired-like homeobox)
- SH2D7 (SH2 domain containing 7)
- OVGP1 (oviductal glycoprotein 1)
- KCNRG (potassium channel regulator)
- REP15 (RAB15 effector protein)
- NSG2 (neuronal vesicle trafficking associated 2)
- CPHXL (cytoplasmic polyadenylated homeobox like)
- CDH17 (cadherin 17)
- GREP1 (glycine rich extracellular protein 1)
- GBX1 (gastrulation brain homeobox 1)
- TIGD3 (tigger transposable element derived 3)
- CFAP141 (cilia and flagella associated protein 141)
- EVI2A (ecotropic viral integration site 2A)
- INHA (inhibin subunit alpha)
- S1PR5 (sphingosine-1-phosphate receptor 5)
- IAPP (islet amyloid polypeptide)
- BPNT2 (3'(2'), 5'-bisphosphate nucleotidase 2)
- FGFR1 (fibroblast growth factor receptor 1)
- PKD1L2 (polycystin 1 like 2 (gene/pseudogene))
- PODXL2 (podocalyxin like 2)
- RGPD8 (RANBP2 like and GRIP domain containing 8)
- SYT15B (synaptotagmin 15B)
- FBLN7 (fibulin 7)
- ZNF445 (zinc finger protein 445)
- GRIK3 (glutamate ionotropic receptor kainate type subunit 3)
- MEGF6 (multiple EGF like domains 6)
- LDLR (low density lipoprotein receptor)
- BEST4 (bestrophin 4)
- IDS (iduronate 2-sulfatase)
- PKIA (cAMP-dependent protein kinase inhibitor alpha)
- UBXN7 (UBX domain protein 7)
- DRC2 (dynein regulatory complex subunit 2)
- MCEE (methylmalonyl-CoA epimerase)
- SPTB (spectrin beta, erythrocytic)
- WNK2 (WNK lysine deficient protein kinase 2)
- TEAD3 (TEA domain transcription factor 3)
- IRF2BP1 (interferon regulatory factor 2 binding protein 1)
- ESRRB (estrogen related receptor beta)
- RALGPS1 (Ral GEF with PH domain and SH3 binding motif 1)
- NEO1 (neogenin 1)
- CYTIP (cytohesin 1 interacting protein)
- RASSF9 (Ras association domain family member 9)
- IL12RB2 (interleukin 12 receptor subunit beta 2)
- ARIH1 (ariadne RBR E3 ubiquitin protein ligase 1)
- GPATCH1 (G-patch domain containing 1)
- IQCJ (IQ motif containing J)
- TNFRSF10C (TNF receptor superfamily member 10c)
- BAG2 (BAG cochaperone 2)
- TRIM23 (tripartite motif containing 23)
- HYLS1 (HYLS1 centriolar and ciliogenesis associated)
- CMC4 (C-X9-C motif containing 4)
- SUCLG1 (succinate-CoA ligase GDP/ADP-forming subunit alpha)
- EXOC5 (exocyst complex component 5)
- MYRF (myelin regulatory factor)
- TBC1D10B (TBC1 domain family member 10B)
- PCSK9 (proprotein convertase subtilisin/kexin type 9)
- OIP5 (Opa interacting protein 5)
- CPSF2 (cleavage and polyadenylation specific factor 2)
- CASP2 (caspase 2)
- OXTR (oxytocin receptor)
- NTF4 (neurotrophin 4)
- NOVA2 (NOVA alternative splicing regulator 2)
- LAG3 (lymphocyte activating 3)
- C19orf84 (chromosome 19 open reading frame 84)
- WSCD2 (WSC domain sialate O sulfotransferase 2)
- ZBTB41 (zinc finger and BTB domain containing 41)
- NAPA (NSF attachment protein alpha)
- BRI3BP (BRI3 binding protein)
- ZSCAN5A (zinc finger and SCAN domain containing 5A)
- HMGN1 (high mobility group nucleosome binding domain 1)
- TTK (TTK protein kinase)
- ENO4 (enolase 4)
- FAM53C (family with sequence similarity 53 member C)
- SON (SON DNA and RNA binding protein)
- EPHA1 (EPH receptor A1)
- IL27RA (interleukin 27 receptor subunit alpha)
- NME1 (NME/NM23 nucleoside diphosphate kinase 1)
